# Maps Young Old Oocytes GSE159789 1

Organism: Mus musculus
Source: Enrichr library RNAseq Automatic GEO Signatures Mouse
Set type: genes differentially expressed between conditions of a GEO RNA-seq study

Up-regulated or higher (250):
Ly6e, Gm28661, Lcor, Pecr, Pex19, Stip1, Snx9, Gm28437, Tob2, Sf3a2, Zfand3, Nav2, Sumf2, Mcrs1, Flot2, Daglb, Gm44133, Nek1, Scaf1, Akap10, Caps2, Celsr1, Foxk2, Paqr4, Add2,
Slco4a1, Aldh7a1, Rcan3, Plet1, Ncf2, Nrbf2, Dnah10, Zfp956, Abcc1, Rab38, Ftsj3, Unc5a, Myrip, Ephb6, Dsp, Spopl, Usp19, Tm9sf4, Ikbkb, Itgb3, Kif3b, GM10800, Fam117b, Slc25a48, H2ac12,
Aqr, C3, Ahsa2, Cd320, Fam234a, E2f1, Chchd3, Troap, Lratd1, Kif5c, Plxna1, Mrnip, Tbrg1, Ubac2, Alcam, Pramel58, Gm14654, Nup93, Lrp5, Serpina1e, Ube4b, Sh3bp2, Usp38, Ints1, AC126035.1,
Klf17, Mtmr4, Hmgxb3, Cdipt, Mfrp, Kifbp, Mat2b, Trak1, Me2, Cntnap1, Gse1, Sufu, Brpf3, Top3a, Zfp777, Plcg2, Trio, Ltf, Bcl9, Cep44, Smad3, Zfp426, Sag, Syvn1, Zdhhc18,
Smarcd2, Rgs12, Clip2, Zfp687, Unc13b, Prap1, Akt2, Ptprj, Dhx29, Ascc1, Odf2, Bltp3a, Prickle1, Espl1, Mon1b, Mcm7, Zfp319, Tent4b, Cftr, Zfp318, Icmt, Fastkd1, N4bp1, Zdhhc13, Gys1,
Vps13c, Rnf26, Lrp10, Tert, Zcchc2, 1810049J17Rik, Jazf1, Rab11fip4, Prpf18, Flnb, Zbtb8b, Kmt2b, Kmt2d, Tsc1, Mrtfa, Gtse1, Pom121, Zdhhc5, Mrpl10, Rnf146, Ube2frt, Mid1, Shroom3, Tmem201, Kifc1, Lamc2,
Atp2c2, Clspn, Nlk, Sgsm1, Rad21, Ddx49, Nap1l4, Svip, Pstpip1, Fcgbp, Kdm4a, Tiam1, Naa20, Igfbp5, Bahd1, Nav3, Fra10ac1, Trim71, Lcn2, Slc20a1, Ttyh3, Ttc23, Fam177a2, Cdc42bpb, Rab3gap2,
Pgap6, Jmjd6, Uimc1, Ubiad1, Lin28a, Pramel13, Fam193a, Fbxo38, Cic, Plekha6, Gm18765, Zfp57, Ing5, Slc16a10, Bmp6, Med12, Ehbp1, Shroom4, Pdzk1, Sorbs1, Mapk6, Ubb-ps, Prdm1, Smug1, Dnah11,
Rph3a, Tnrc6b, Mre11a, Tmem63b, Uhrf1, Plekhg3, RP23-323L3.7, Cabin1, Bnc1, Tcf20, Zkscan3, Csnk2a2, Rmdn3, Fcho1, Slc26a6, Samd1, Fbxl14, Nol9, Padi6, Nos1, Hmga1, Cops7a, Fgd1, Taf12, Zc3h3,
Fkbp15, Pacs2, Ddx56, Josd1, Trappc10, Btaf1, Jag2, Osbpl11, Cd2bp2, Ddr1, Tspyl4, Slc22a23, Taf1b, Slc6a9, Rcc2, Zfp541, Ehd4, Klhl18, Ell, C130074G19Rik, BC051019, Rpgrip1l, Usp36, Rapgef5

Down-regulated or lower (250):
Ikbkg, Eif2ak4, Zfp944, Tulp1, Cacybp, Rnpc3, Cenpa, Commd7, Stim2, Tra2b, Psenen, Lrp4, Map1lc3b, Ccnd2, Prorsd1, Oat, Fndc5, Rnaset2b, Slc25a3, Oosp3, Oas3, Slc25a5, Atp5f1e, Ppa1, Ndufa7,
Abcb7, Cldn19, Pla2g15, Tsku, Arhgap26, Pclaf, Ift80, Pitpnc1, Abraxas1, Anapc10, Naa10, Sirt6, Slc12a6, Gm43941, Bri3bp, Pcbp1, Exoc5, Polr2g, Acnat1, Sh3glb1, Pfkp, Dcn, Tcf7l1, Pcna, Lman2l,
Slc39a1, Suds3, Cenpm, Pde11a, GM20678, Ccndbp1, Tpp2, Capn7, Rps15a, Snrk, Nrp1, Mrpl53, Trappc2b, 3110009E18Rik, Jagn1, Pycr2, Zbtb33, C1qbp, Elp6, Tmppe, Zfp617, Zfp607a, Cap1, Acp2, Arpc3,
Ppp1r16b, Star, Sec61a1, Celf2, Gm4767, Birc5, Surf1, Dock10, Elavl1, Kitl, Aig1, Wdr53, Pcbd2, Tmed5, Lama4, Clns1a, Trim26, Calm3, Cetn3, Mif, Plekha3, Zfp518a, Aggf1, Dgke, Rpl39,
Osgep, Eif3h, Atp5f1d, Rps27rt, Snx3, Anp32e, Tasor, H2bc7, Rbm8a, Mpped1, Hba-a2, Gm19087, Rnf214, Lztr1, Tmf1, Pigv, Ephx2, Fyttd1, Psmd6, Fyb1, Prr11, Rpl36-ps3, Klhl9, Ndufb3, Klkb1,
Coa4, Dph3, Cfap45, Ndufa1, Poldip2, AK010878, Ndufs3, Vps29, Ptpn18, Supt20, Prorp, Rpl36al, Paqr7, Smim11, Arl5c, Ccdc50-ps, Bcl2, Synb, Fkbp4, Nab1, Rps27l, Hnrnpa0, Mr1, Cr1l, Sec61b,
Kif21a, Pacsin1, Snrpc, Abcb1b, Rpl37, Tgfbr3, Phb2, Zfp120, Smarcb1, Igfbp4, Tnfsf10, Slc12a8, Atp13a2, Gdap1, Mrps18b, Calr4, Chmp1b, Upp1, Mrpl2, Tax1bp3, Ccr5, Nprl3, Adam22, Iqcb1, Coa8,
Timm9, Thbs4, Reep5, Smpd4, Zc3hav1, Apoe, Csnk2b, Smim7, Gm10177, Cox5a, Gm11225, Fads1, Tomm40, Mthfsd, Snrpe, Fbxo32, Creb1, Lsm12, Abi2, Hfe, H2bc6, Gnaz, Psmd14, Nr1h2, Dhcr7,
Alg11, Slc39a2, Mgat4b, Echs1, Supt7l, Gm12879, Ankrd44, Ccdc191, Tmem87a, Srd5a3, Cyld, Gm9776, Atp5me, Cdkal1, Dhodh, Prkaca, Ccar1, Gatad1, Cfap91, Pla2g4b, Sec61g, Il17f, Atp5mg, Rps16, Ercc6l2,
Tma7, Vma21, Gstp1, Acp6, Eif2b2, Ntan1, Vegfa, Tor1aip1, Mrpl40, Cox17, Samhd1, Zfp626, Pde6a, Ftl1-ps1, Cfap61, Zfp512, Samd8, Gsta4, Calm2, Gdpd5, Dnajc18, Psma6, Sap18, Ppil3, Lipe

Study: GSE159789
